Set: CPC006 VCAP 24H-azd8055-10.0
Species: Homo sapiens
Database: Enrichr library LINCS L1000 Chem Pert
Set type: genes differentially expressed after treatment with a drug or compound
Resource: https://clue.io/

Up-regulated or higher (47):
- ADCY9 (adenylate cyclase 9)
- AKAP13 (A-kinase anchoring protein 13)
- ALDH3A2 (aldehyde dehydrogenase 3 family member A2)
- ALDH6A1 (aldehyde dehydrogenase 6 family member A1)
- ALG12 (ALG12 alpha-1,6-mannosyltransferase)
- AMACR (alpha-methylacyl-CoA racemase)
- APAF1 (apoptotic peptidase activating factor 1)
- ATP2A3 (ATPase sarcoplasmic/endoplasmic reticulum Ca2+ transporting 3)
- AZU1 (azurocidin 1)
- BABAM2 (BRISC and BRCA1 A complex member 2)
- BRD4 (bromodomain containing 4)
- CCDC30 (coiled-coil domain containing 30)
- CCNA2 (cyclin A2)
- CDC14A (cell division cycle 14A)
- CDKN1B (cyclin dependent kinase inhibitor 1B)
- CEP164 (centrosomal protein 164)
- COL19A1 (collagen type XIX alpha 1 chain)
- CTSS (cathepsin S)
- CTSZ (cathepsin Z)
- DTNA (dystrobrevin alpha)
- ETHE1 (ETHE1 persulfide dioxygenase)
- FBXO9 (F-box protein 9)
- FERMT2 (FERM domain containing kindlin 2)
- FUBP1 (far upstream element binding protein 1)
- GATD3 (glutamine amidotransferase class 1 domain containing 3)
- GGCX (gamma-glutamyl carboxylase)
- GJD2 (gap junction protein delta 2)
- GPC1 (glypican 1)
- GRM4 (glutamate metabotropic receptor 4)
- HAVCR1 (hepatitis A virus cellular receptor 1)
- HRH3 (histamine receptor H3)
- ITGB5 (integrin subunit beta 5)
- ITGB6 (integrin subunit beta 6)
- LMO4 (LIM domain only 4)
- MTCL1 (microtubule crosslinking factor 1)
- NPR1 (natriuretic peptide receptor 1)
- NR4A3 (nuclear receptor subfamily 4 group A member 3)
- NRTN (neurturin)
- PKP3 (plakophilin 3)
- PRG4 (proteoglycan 4)
- PTGDR (prostaglandin D2 receptor)
- PTPRC (protein tyrosine phosphatase receptor type C)
- RNF19A (ring finger protein 19A, RBR E3 ubiquitin protein ligase)
- RPA1 (replication protein A1)
- ULK2 (unc-51 like autophagy activating kinase 2)
- ZNF787 (zinc finger protein 787)
- ZNHIT3 (zinc finger HIT-type containing 3)

Down-regulated or lower (139):
- ABHD2 (abhydrolase domain containing 2, acylglycerol lipase)
- ACOT13 (acyl-CoA thioesterase 13)
- ACTB (actin beta)
- ADAM5 (ADAM metallopeptidase domain 5 (pseudogene))
- ADAMTS7 (ADAM metallopeptidase with thrombospondin type 1 motif 7)
- ADCY1 (adenylate cyclase 1)
- ADGRE3 (adhesion G protein-coupled receptor E3)
- ADRB2 (adrenoceptor beta 2)
- AGGF1 (angiogenic factor with G-patch and FHA domains 1)
- ALOX12 (arachidonate 12-lipoxygenase, 12S type)
- ALOX12B (arachidonate 12-lipoxygenase, 12R type)
- AMD1 (adenosylmethionine decarboxylase 1)
- AMH (anti-Mullerian hormone)
- AMZ2 (archaelysin family metallopeptidase 2)
- ANKHD1 (ankyrin repeat and KH domain containing 1)
- ANKRD12 (ankyrin repeat domain 12)
- ANKRD36BP2 (ankyrin repeat domain 36B pseudogene 2)
- AP4S1 (adaptor related protein complex 4 subunit sigma 1)
- APAF1 (apoptotic peptidase activating factor 1)
- ARAP3 (ArfGAP with RhoGAP domain, ankyrin repeat and PH domain 3)
- ARFGEF2 (ARF guanine nucleotide exchange factor 2)
- ARHGAP26 (Rho GTPase activating protein 26)
- ARHGAP28 (Rho GTPase activating protein 28)
- ARHGEF40 (Rho guanine nucleotide exchange factor 40)
- ARL1 (ARF like GTPase 1)
- ARMC8 (armadillo repeat containing 8)
- ASB1 (ankyrin repeat and SOCS box containing 1)
- ATP6AP2 (ATPase H+ transporting accessory protein 2)
- ATP6V1D (ATPase H+ transporting V1 subunit D)
- ATP8B4 (ATPase phospholipid transporting 8B4 (putative))
- ATRN (attractin)
- B3GAT3 (beta-1,3-glucuronyltransferase 3)
- BABAM2 (BRISC and BRCA1 A complex member 2)
- BACH1 (BTB domain and CNC homolog 1)
- BATF (basic leucine zipper ATF-like transcription factor)
- BCL6 (BCL6 transcription repressor)
- BOP1 (BOP1 ribosomal biogenesis factor)
- BZW1 (basic leucine zipper and W2 domains 1)
- C2CD2 (C2 calcium dependent domain containing 2)
- CA12 (carbonic anhydrase 12)
- CACNB1 (calcium voltage-gated channel auxiliary subunit beta 1)
- CACYBP (calcyclin binding protein)
- CALR (calreticulin)
- CALU (calumenin)
- CAT (catalase)
- CBFA2T2 (CBFA2/RUNX1 partner transcriptional co-repressor 2)
- CCL5 (C-C motif chemokine ligand 5)
- CCND2 (cyclin D2)
- CCND3 (cyclin D3)
- CD4 (CD4 molecule)
- CD47 (CD47 molecule)
- CD86 (CD86 molecule)
- CDC16 (cell division cycle 16)
- CDH18 (cadherin 18)
- CDK2 (cyclin dependent kinase 2)
- CDKL5 (cyclin dependent kinase like 5)
- CEP97 (centrosomal protein 97)
- CES3 (carboxylesterase 3)
- CHIC2 (cysteine rich hydrophobic domain 2)
- CHST3 (carbohydrate sulfotransferase 3)
- CIAO3 (cytosolic iron-sulfur assembly component 3)
- CIAPIN1 (cytokine induced apoptosis inhibitor 1)
- CLDN9 (claudin 9)
- CNIH1 (cornichon family member 1)
- CNOT4 (CCR4-NOT transcription complex subunit 4)
- COL4A6 (collagen type IV alpha 6 chain)
- COL5A1 (collagen type V alpha 1 chain)
- CROCC (ciliary rootlet coiled-coil, rootletin)
- CYP2D6 (cytochrome P450 family 2 subfamily D member 6 (gene/pseudogene))
- DAXX (death domain associated protein)
- DBN1 (drebrin 1)
- DCAKD (dephospho-CoA kinase domain containing)
- DDOST (dolichyl-diphosphooligosaccharide--protein glycosyltransferase non-catalytic subunit)
- DDX5 (DEAD-box helicase 5)
- DEGS1 (delta 4-desaturase, sphingolipid 1)
- DENR (density regulated re-initiation and release factor)
- DHX34 (DExH-box helicase 34)
- DNAJC9 (DnaJ heat shock protein family (Hsp40) member C9)
- DSG2 (desmoglein 2)
- DUSP3 (dual specificity phosphatase 3)
- E2F4 (E2F transcription factor 4)
- EED (embryonic ectoderm development)
- ELMO1 (engulfment and cell motility 1)
- FGF18 (fibroblast growth factor 18)
- FLJ11292
- FOLH1 (folate hydrolase 1)
- FUBP1 (far upstream element binding protein 1)
- FUT2 (fucosyltransferase 2 (H blood group))
- FXYD3 (FXYD domain containing ion transport regulator 3)
- GABPB1 (GA binding protein transcription factor subunit beta 1)
- GABRG2 (gamma-aminobutyric acid type A receptor subunit gamma2)
- GAS7 (growth arrest specific 7)
- GATA3 (GATA binding protein 3)
- GDF2 (growth differentiation factor 2)
- GFI1B (growth factor independent 1B transcriptional repressor)
- GFPT1 (glutamine--fructose-6-phosphate transaminase 1)
- GK (glycerol kinase)
- GNB3 (G protein subunit beta 3)
- GPX1 (glutathione peroxidase 1)
- GPX7 (glutathione peroxidase 7)
- GRK3 (G protein-coupled receptor kinase 3)
- GTF2A1 (general transcription factor IIA subunit 1)
- GUCA2B (guanylate cyclase activator 2B)
- GUCY1A2 (guanylate cyclase 1 soluble subunit alpha 2)
- H2AC8 (H2A clustered histone 8)
- H2AZ2 (H2A.Z variant histone 2)
- HAUS7 (HAUS augmin like complex subunit 7)
- HLA-B (major histocompatibility complex, class I, B)
- HNRNPC (heterogeneous nuclear ribonucleoprotein C)
- HROB (homologous recombination factor with OB-fold)
- IL1B (interleukin 1 beta)
- IPO9 (importin 9)
- KCNS3 (potassium voltage-gated channel modifier subfamily S member 3)
- LAGE3 (L antigen family member 3)
- LDAH (lipid droplet associated hydrolase)
- MYL9 (myosin light chain 9)
- NOTCH1 (notch receptor 1)
- OXCT1 (3-oxoacid CoA-transferase 1)
- P4HA2 (prolyl 4-hydroxylase subunit alpha 2)
- PAFAH1B3 (platelet activating factor acetylhydrolase 1b catalytic subunit 3)
- PIP4K2B (phosphatidylinositol-5-phosphate 4-kinase type 2 beta)
- PPP1R13B (protein phosphatase 1 regulatory subunit 13B)
- PRDM13 (PR/SET domain 13)
- PSME2 (proteasome activator subunit 2)
- PTK2 (protein tyrosine kinase 2)
- PTPRC (protein tyrosine phosphatase receptor type C)
- RPN1 (ribophorin I)
- RRP8 (ribosomal RNA processing 8)
- SACK1E (scaffolding CK1 anchoring protein E)
- SERPINA6 (serpin family A member 6)
- SESN1 (sestrin 1)
- SMC4 (structural maintenance of chromosomes 4)
- STAT5B (signal transducer and activator of transcription 5B)
- TARBP1 (tRNA guanosine 2 -O-methyltransferase TARBP1)
- TENT4A (terminal nucleotidyltransferase 4A)
- TIMM17B (translocase of inner mitochondrial membrane 17B)
- TPM1 (tropomyosin 1)
- TRAM2 (translocation associated membrane protein 2)
- ZC2HC1C (zinc finger C2HC-type containing 1C)
